Pexidartinib (hydrochloride)_LoVo
Homo sapiens, Harmonizome dataset Tahoe Therapeutics Tahoe 100M Perturbation Atlas

Pexidartinib (hydrochloride) perturbation in LoVo cell line (Tahoe Therapeutics)

Set type: drug perturbation
Association: gene-drug perturbation associations by differential expression of gene following drug perturbation
Measurement: gene expression by RNA-seq

Increased expression (100):
FAT1, SLCO1B3, PABPC1, RPS2, CALB1, PKP2, THSD4, RPS12, MDM2, RAD51B, PRELID2, RNF213, MYOF, ANXA2, ACTG1, GPRC5A, HSPD1, IMMP2L, FOXP1, LDHA, PLAC8, KIF5B, EEF2, P3H2, MAML2,
LPP, PRSS3, PTPRK, PAG1, EGR1, GCNT3, CLDN4, F3, RACK1, UGT1A6, MKI67, MUC13, EXOC4, MBNL1, CSTPP1, SHROOM3, VPS13C, PPFIBP1, MLEC, CCSER1, CEMIP, FLNB, MX1, RFX3, EPS8,
VCL, AKAP9, DSPP, GBE1, SLC35A3, STAT1, PDE4D, FHIT, TBL1XR1, PTPRR, LGR5, ZNF292, RIN2, PGK1, IGF2BP2, ABHD17C, PTPRG, KLF6, SERPINE2, KDM4C, ANK3, EPHA2, SORL1, FHL2, RPL17-C18orf32,
LRBA, SLTM, PHLPP1, NDRG1, WWOX, UACA, WWC1, NFIA, ASCC3, ESYT2, ALCAM, TRIM2, YWHAZ, CDH17, NFIB, WNK1, KLF3, SYNE2, PPARG, HMGA1, SMYD3, RPS17, DYNC2I1, BACE2, TLN2

Decreased expression (100):
HSPA5, TPT1, RPS27A, UBC, HSP90B1, PTMA, GAPDH, AHNAK, TMSB10, CANX, RPS6, RPS23, RPLP2, RPS13, RPS24, RPS21, RPS25, HSPA9, NPM1, HNRNPH1, CTNNA1, RPS11, RPLP1, RRBP1, RPL8,
HLA-B, RPL34, OGA, PDIA4, HDLBP, IFRD1, CD55, KDM3A, ASNS, DNAJA1, RPL36A, RPS15, CCNI, RPL32, FUS, RPS29, RAB1A, RPL38, SLC12A2, RPL28, S100A10, CALM2, SLC38A2, ANKRD11, RPS6KA5,
CCND2, ZFAND3, HSP90AB1, KRT8, IER3, RPL19, PKM, TAF1D, MARCHF6, RPS5, ATP2B1, SETD5, IRF1, CTBP2, UBE2H, TBCA, SKP1, RPL4, KRT18, RPL14, ATP5F1B, AREG, COG5, STAU1, UBE3C,
MARS1, MARK3, USP3, CHCHD2, RPS10, RPL31, RHEB, MYO5B, PPP1CC, RPL12, CDK12, RPL23, LRPPRC, ZC3H11A, DSCAM, ZSWIM6, ARFGEF2, ZFC3H1, CTTN, NR4A1, TAF15, SPDYA, ST13, PCBP2, RPL6
